# loxapine-6694

Organism: Homo sapiens
Source: Harmonizome dataset CMAP Signatures of Differentially Expressed Genes for Small Molecules
Set type: small molecule perturbation
Association: gene-small molecule associations by differential expression of gene following small molecule perturbation
Measurement: gene expression by microarray

Increased expression (99):
- TNFAIP3 (TNF alpha induced protein 3)
- MSH6 (mutS homolog 6)
- TNKS2 (tankyrase 2)
- PCYT1B (phosphate cytidylyltransferase 1B, choline)
- KRT7 (keratin 7)
- OGDHL (oxoglutarate dehydrogenase L)
- SLCO5A1 (solute carrier organic anion transporter family member 5A1)
- ZC3H13 (zinc finger CCCH-type containing 13)
- ADRB1 (adrenoceptor beta 1)
- IL32 (interleukin 32)
- NR4A1 (nuclear receptor subfamily 4 group A member 1)
- C1orf116 (chromosome 1 open reading frame 116)
- COL10A1 (collagen type X alpha 1 chain)
- ZNF609 (zinc finger protein 609)
- LAMC2 (laminin subunit gamma 2)
- INHBA (inhibin subunit beta A)
- APAF1 (apoptotic peptidase activating factor 1)
- CXCL3 (C-X-C motif chemokine ligand 3)
- VDR (vitamin D receptor)
- TGFB2 (transforming growth factor beta 2)
- SAA3P (serum amyloid A3, pseudogene)
- GPRC5B (G protein-coupled receptor class C group 5 member B)
- TRPC5 (transient receptor potential cation channel subfamily C member 5)
- WWOX (WW domain containing oxidoreductase)
- CHMP6 (charged multivesicular body protein 6)
- COL5A1 (collagen type V alpha 1 chain)
- RGS14 (regulator of G protein signaling 14)
- RSL1D1 (ribosomal L1 domain containing 1)
- CXCR4 (C-X-C motif chemokine receptor 4)
- TRD (T cell receptor delta locus)
- BTF3P11 (basic transcription factor 3 pseudogene 11)
- STK17A (serine/threonine kinase 17a)
- RAB3D (RAB3D, member RAS oncogene family)
- HSP90B1 (heat shock protein 90 beta family member 1)
- SRF (serum response factor)
- SPANXC (SPANX family member C)
- PDGFRA (platelet derived growth factor receptor alpha)
- KITLG (KIT ligand)
- TGFB1 (transforming growth factor beta 1)
- EMC1 (ER membrane protein complex subunit 1)
- CSTF2T (cleavage stimulation factor subunit 2 tau variant)
- ICAM1 (intercellular adhesion molecule 1)
- RAD51 (RAD51 recombinase)
- FSTL3 (follistatin like 3)
- ICOSLG (inducible T cell costimulator ligand)
- APC (APC regulator of Wnt signaling pathway)
- PVT1 (Pvt1 oncogene)
- BET1L (Bet1 golgi vesicular membrane trafficking protein like)
- HSPG2 (heparan sulfate proteoglycan 2)
- CLCN4 (Cl-/H+ antiporter 4)
- ARHGAP44 (Rho GTPase activating protein 44)
- OMD (osteomodulin)
- DNAI4 (dynein axonemal intermediate chain 4)
- RALGPS2 (Ral GEF with PH domain and SH3 binding motif 2)
- PLOD2 (procollagen-lysine,2-oxoglutarate 5-dioxygenase 2)
- EFNA3 (ephrin A3)
- PGCKA1 (PDCD10 and GCKIII kinases associated 1)
- CD300C (CD300c molecule)
- PIP5K1A (phosphatidylinositol-4-phosphate 5-kinase type 1 alpha)
- MEG3 (maternally expressed 3)
- SCAPER (S-phase cyclin A associated protein in the ER)
- LY9 (lymphocyte antigen 9)
- RPGRIP1L (RPGRIP1 like)
- H2AX (H2A.X variant histone)
- BIRC3 (baculoviral IAP repeat containing 3)
- H4C6 (H4 clustered histone 6)
- NFKB2 (nuclear factor kappa B subunit 2)
- PDE4DIP (phosphodiesterase 4D interacting protein)
- CFAP68 (cilia and flagella associated protein 68)
- B3GNT4 (UDP-GlcNAc:betaGal beta-1,3-N-acetylglucosaminyltransferase 4)
- QKI (QKI, KH domain containing RNA binding)
- FGF18 (fibroblast growth factor 18)
- NF1 (neurofibromin 1)
- RND1 (Rho family GTPase 1)
- MICAL2 (microtubule associated monooxygenase, calponin and LIM domain containing 2)
- SCNN1A (sodium channel epithelial 1 subunit alpha)
- PPP3R1 (protein phosphatase 3 regulatory subunit B, alpha)
- CXCL8 (C-X-C motif chemokine ligand 8)
- GNRH1 (gonadotropin releasing hormone 1)
- NELL2 (neural EGFL like 2)
- PTGS2 (prostaglandin-endoperoxide synthase 2)
- SKP2 (S-phase kinase associated protein 2)
- OXT (oxytocin/neurophysin I prepropeptide)
- ZNF76 (zinc finger protein 76)
- GIMAP6 (GTPase, IMAP family member 6)
- ETS1 (ETS proto-oncogene 1, transcription factor)
- PCDH1 (protocadherin 1)
- FAM234B (family with sequence similarity 234 member B)
- ATN1 (atrophin 1)
- GABBR2 (gamma-aminobutyric acid type B receptor subunit 2)
- HIPK3 (homeodomain interacting protein kinase 3)
- ACOT11 (acyl-CoA thioesterase 11)
- CCN1 (cellular communication network factor 1)
- CAMKK2 (calcium/calmodulin dependent protein kinase kinase 2)
- TAOK2 (TAO kinase 2)
- RUNX1 (RUNX family transcription factor 1)
- SOX21 (SRY-box transcription factor 21)
- ADARB1 (adenosine deaminase RNA specific B1)
- ST8SIA4 (ST8 alpha-N-acetyl-neuraminide alpha-2,8-sialyltransferase 4)

Decreased expression (96):
GFPT2, ARL15, FAM184A, ISL1, LOC100287590, CHRM3, HSD17B14, MYLK, PALMD, ARHGAP24, NDE1, CCDC88C, ARMCX2, MANSC1, PAIP2B, AGMAT, NDP, IFI44L, TENM4, H2AC18, KPTN, FAM186A, PTPN18, RAI2, TRPV1,
KRT6B, ZNF205, H2AC11, ZNF37BP, GRAMD1C, CD68, CASP5, ZNF529, HSD17B2, LINC00115, IFT22, GUCY1B1, ANKRD2, BEND5, FAAP100, NAA80, POLH, KRT75, C1RL, ABHD18, TNFRSF14, LYPD3, EDIL3, FLRT3, ZC2HC1C,
DNAH7, FAM50B, NLRX1, RAG2, HSPA1L, APBB3, PMCH, CEMIP, TESPA1, PDE8B, FKBP10, CEL, RUSC2, C1R, H2AC14, LOC257152, SHROOM2, TEDC2, SFT2D2, ARHGAP45, CRISPLD2, NTSR1, C14orf93, SLC3A1, RPL23AP32,
ERMAP, CA11, TRIM9, TIAM2, MYH15, GALNT12, FKBP1B, RGS19, HIVEP3, NPM3, FAM120C, GUCY1B2, IL36RN, NAALAD2, MRPL41, MAGEF1, RGCC, KRT4, ABCA3, SLC18A2, TNFSF13
